Organism: Homo sapiens
Source: Harmonizome dataset LINCS L1000 CMAP Chemical Perturbation Consensus Signatures
Set type: small molecule perturbation
Association: gene-small molecule associations by differential expression of gene following small molecule perturbation
Measurement: gene expression by L1000 assay

Increased expression (272):
EML3, ACP2, DNM1, GALNT11, COLEC12, BLVRA, TCIRG1, PIGZ, PHLDB1, EFNB3, TCF25, LRP1, TCEA2, GAA, ZNF629, TMEM132A, IDUA, GOLGA3, PRSS21, ZNF467, SCARB1, FASTK, PLCB2, SIDT2, LRP4,
PLCG1, ARPC1B, XRCC1, APOD, BSCL2, SEMA4C, KCTD17, GSDMD, DCTN2, SMARCC2, SMPD1, ZCCHC24, COG4, PALM, CUL7, P3H1, ANXA11, PRAF2, TSC22D4, PPP1R1A, COASY, FBLN1, ICMT, HADHA, ADCY1,
SNF8, DHRS11, RAP1GAP, PLTP, GYG2, CNMD, PLXND1, PRKCB, PICK1, PCOLCE, ARHGAP4, RECQL5, ROM1, BMP1, RAB22A, MTCH2, NECTIN2, CHD3, CLSTN1, PCDHB6, ACACB, ZMIZ2, MMP2, H2BC12, ENGASE,
NPHP4, NUDCD3, POLD2, STRA6, ADGRG2, CROCC, ATMIN, CACNA1G, SCNN1B, SEMA4F, THBS3, PIK3C2B, CDIPT, MMP14, TEX261, SCAMP3, CIC, WIF1, ESPL1, SLC67A1, VPS9D1, PLXNA3, FAM111A, TUT1, GIT1,
MFGE8, PCDHGA9, CTSL, ERCC5, XYLT2, FKBP6, LAMP1, BUD23, VPS4A, HDLBP, RNPEPL1, SUN2, BLTP2, HNF1B, ALOX12, PDLIM2, NRDC, DCTN1, EHMT2, LY75, GRIK4, FHIP2B, CIDEC, ADGRB1, ZNF839,
AP2A2, ADCY3, DLX4, TMEM109, SOD3, PSMD1, NF2, TIE1, IMPDH1, ESYT1, KLHL27, PCDHB13, TMC6, VARS1, IFT122, FURIN, GLI1, IDH3G, ZNF862, SETD1A, SMARCA4, PCDHGB4, CSK, P3H4, B4GALT2,
YIPF3, ADCK2, PTPRS, ARNT, CLBA1, RDH8, NUP188, B4GAT1, ENTREP3, IGSF3, CLUL1, XPO6, INTS1, PTPN18, SMPD3, ZNF592, LPCAT3, TRAM2, FKBP10, NUDC, SLC7A8, GALE, SYNRG, MOSPD3, SKIC2,
AKT1, CTSA, PCDHA3, PYCR1, SNED1, NAAA, GALNS, LAMB1, GANAB, CD151, TACC3, SLC11A2, SLC12A9, INF2, ARFGAP2, ST14, NLRX1, SDF4, ERMP1, BICRA, EMILIN1, ZNF768, EPN1, TBCD, GPR171,
BCORL1, NLRP2, CYBC1, CUL9, TWF2, UNC93B1, CD81, ARHGEF1, BCAP31, LIG1, ATP6AP1, SPATA20, TTLL3, CIB2, OS9, G6PC3, GPR137, NCKIPSD, LEF1, BAZ2B, GOLM1, PDGFB, NUCB1, APOL2, LIPE,
ALG12, C1QL1, SEMA4D, PA2G4, PPP6R2, ZNF358, TAX1BP3, PHACTR4, KCNG2, FMNL1, MVP, LIMK1, GPR153, PRRC2A, PSD, FGFR3, GNAI2, PRKX, KHDRBS1, HTT, PIGT, RASSF7, MATN4, SPTBN2, NCSTN,
CYB5R3, PAFAH1B3, PNPLA6, PRAME, DECR1, NSG1, ENO1, WDTC1, LPGAT1, GUCA1A, PIAS3, NSF, SGK2, MAP3K12, COL18A1, CYFIP2, G6PD, PRKCG, KLF3-AS1, CLK2, OGDHL, DNPEP

Decreased expression (194):
YRDC, MED17, NGDN, IKZF5, CKS2, PUM2, MAK16, ATG10, THUMPD2, HHEX, TCP10L, CDC27, POLR1D, BRIX1, TAF9, CDKL3, DDX47, TFB2M, TLR5, ARK2N, PPP2CA, HSPA9, TIMM8A, DR1, NUFIP1,
RBM39, PTRH2, PTEN, CEBPG, AFF4, CDKN2A, RGS4, SERPINB2, ZC3H15, PSMD12, SHQ1, NAA35, CHORDC1, LRIG2, IGBP1, MORF4L2, RPP40, PLS3, UBE2G1, MED21, S100A14, RRN3, TRMT112, DGKI, KRT38,
DENND4A, GNL3, SIRPB1, CCNB1IP1, ACKR2, DCTN4, AZGP1P1, EMC6, LHPP, LYRM4, RSL24D1, GABPA, ITPR1, FAM13B, DNAJC9, NOL11, VRK2, RB1CC1, S100A7, TOPORS, CA5A, CASQ2, HES2, APOBEC3B, FANCL,
ACOX2, ZFP37, PANX1, GNA13, NUP58, SKP1, TRIAP1, FOXE1, DCAF17, CYB5R4, SPRYD7, NXT1, ITGA2, PLAAT2, SNRPN, MAIP1, ELL2, BNIP1, PRKAB2, TXNL1, CXCL9, TMED7, ZFR, NOP16, LST1,
CDK7, MAPK10, NUDT15, PROX1, LDAF1, TTLL7, VLDLR, RNF139, ARHGAP22, ENDOD1, DNAJA2, FGL2, SERPINB1, PPP1R15A, CSTA, URB2, PPP4R3A, OXSR1, NDUFAF7, ZZZ3, APAF1, CYP4A11, MRM3, NR1D2, ACSM5,
RAP2B, NIPBL, UTP25, RGN, RSL1D1, SERPINB8, KCNK3, ARF6, PAH, KPNA4, EAF2, PPP2R5E, PIBF1, FOS, USPL1, DPYS, PCGF1, GTF3C4, AGO3, AIMP1, SH3TC2, CKS1B, TRA2A, FXN, JCHAIN,
MRPS22, GAPVD1, MAP3K20, ANKRD1, MTHFD2L, ARF4, ACSS3, NUP153, FMO5, RNGTT, ATG12, SLC38A2, LAMTOR3, FGF14, RPL23AP7, THAP1, TRIB3, RPL26, DNAJB9, MRPS30, TNNI3K, PREPL, G3BP2, MCFD2, PLAC1,
PGGT1B, PTTG1, DDX3X, TTPA, ZNF93, TRIM23, GPX1, FST, TRAF6, NT5C3A, TNFRSF10D, AUH, KRT35, AMELY, CDKL1, IRF9, HNRNPC, ZNF85, MTPAP

Gene list: isoetharine
